Set: CRCGN016_MCF10A.TP53.M_24H:G23
Species: Homo sapiens
Database: Harmonizome dataset Carcinogenome Chemical Perturbation Carcinogenicity Signatures
Description: 2,6-dimethylaniline 32.74 um perturbation at 24 h in MCF10A.TP53.M (Carcinogenome)
Set type: small molecule perturbation
Association: gene-small molecule perturbation associations by differential expression of gene following small molecule perturbation
Measurement: gene expression by L1000 assay

Increased expression (9):
DDX42, HYOU1, LAGE3, ZNF586, TSPAN6, VBP1, PACSIN3, H2BC21, ISOC1

Decreased expression (7):
- STX1A (syntaxin 1A)
- PCNA (proliferating cell nuclear antigen)
- MTERF3 (mitochondrial transcription termination factor 3)
- RNF167 (ring finger protein 167)
- BPHL (biphenyl hydrolase like)
- HSPA1A (heat shock protein family A (Hsp70) member 1A)
- ADH5 (alcohol dehydrogenase 5 (class III), chi polypeptide)
